Organism: Homo sapiens
Source: Enrichr library HDSigDB Human 2021
Set type: gene signatures collected for Huntington's disease research
Resource: https://www.hdinhd.org/

Genes (662):
RNF145, MAP3K9, ADAMTS6, HPSE2, ESRRG, TSPAN5, COL12A1, GALNT18, THRB, RHBDD2, SOX5, HSP90AB1, MIB1, MYO16, ZEB2, GNAO1, CSGALNACT1, PDZRN4, PDE4B, XKR6, TBC1D1, RPH3A, CCND3, FAM171A1, PIEZO2,
EPB41L2, HS6ST2, TRPC5, CXXC4, MT-ND1, CAMK2D, RASGEF1B, AIG1, PPFIA3, LRRC4C, CLMN, CADM1, MT-ND2, JPH3, CTNND2, KHDRBS2, SYT17, TMEM108, PAPOLA, KIF6, HSPA12A, CACNG3, CLVS2, ANK3, GNG2,
DNAJB1, KLF7, NDST3, NCDN, PLXNB1, CDH11, CDH2, EFR3A, TMTC2, GRIK2, LRRTM4, FAM135B, GIT1, COBLL1, CDC25B, AGAP3, BRI3BP, EFNA5, CFAP161, PCDH7, DCX, CNTN3, HDAC4, MBNL2, ELAVL2,
PACS1, SLIT2, SNX31, SOX6, TRIO, PTPN13, PRICKLE1, ASAP2, CACNG2, OPCML, CASTOR2, CLIP2, CSMD1, DIXDC1, LZTS3, VWC2L, MAPT, NMNAT2, SLIT1, CASKIN1, DENND2A, POU6F2, GPR176, MEF2C, TOX3,
PLCB4, TTLL11, ADD3, MT-ATP8, FAIM2, MMP16, SHC3, SCN9A, KANSL1, MAPRE2, RAB3B, RYR2, CDH18, HSPB1, KSR2, DHFR, EXT1, PDE7B, DNAJC5, HSP90AB3P, GALNTL6, SLCO3A1, VWC2, CHN1, SH3RF3,
RCAN1, SGMS1, CLMP, ANK2, PTPRE, CACNB4, AMER2, ZNF704, MT-CO2, RABGAP1L, KIAA0930, PRKG1, IGF1R, PTPRZ1, MT-ND4, OSBPL1A, NRXN2, RERE, ADGRL3, CMTM8, DPP7, NIN, MAN2A1, KIAA1549L, REEP2,
CLASP1, NDRG2, XKR4, ZMYND8, PODXL2, GRIN1, SSH2, TMEM184B, SLAIN1, GRM5, SRRM2, SLC7A11, NHS, DNM3, PLCE1, AFF2, WWOX, PLPPR1, VSNL1, BBS9, SLC35F1, JAZF1, RAPGEF3, INO80D, ZEB1,
PXK, MT-CYB, FMN2, MLLT3, ALK, SPATA6L, MGAT4C, GPC6, GRK3, SHISA9, MRPS6, KIF26B, QKI, ZNF536, KLF12, FGF14, HMGB1, SLITRK4, SFXN5, GAPDH, MT-CO1, RSPO2, GRIN2D, ABCA2, CNNM1,
VSTM2A, SLC26A3, INPP4A, CACNG7, SNCAIP, SLC27A6, INPP4B, LDB2, DLG1, PRNP, KIAA1217, SIPA1L3, LPP, SYT1, SLC9A9, GLCCI1, GRK5, LMTK1, PEX5L, TOX2, ELAVL3, SDK1, EPHA3, ZNF483, DHFR2,
MOXD1, MT-CO3, ERI3, LYPD6, ZFPM2, PCDH10, BACH2, ITGA9, PDZRN3, CBLB, ST6GALNAC5, PGAP1, FBXO42, DGKI, PTMS, SH3GL2, TMEFF2, MT-ND5, ADGRL1, ZBTB20, ANKS1A, SUFU, SLC38A2, LUZP2, CALN1,
DLG4, MGAT4A, MACROD1, SCHIP1, ZER1, TMEM132C, LRP1B, FHIT, PICALM, FSTL5, BCL6, TENM1, ATRNL1, MMD2, SNRPN, RNF11, PHACTR2, TRIM9, HPRT1, PAM, QTMAN, ADD2, ST8SIA5, IQCJ-SCHIP1, ATP8A2,
ZNF804B, DAB1, EXOC4, GNAQ, RASGRF2, YWHAG, ANKRD50, SPHKAP, KIF5C, NCOA2, SYN2, TNR, ITSN2, HSPA13, RAP1GAP2, DUSP8, ST3GAL6, COL4A2, KCNC2, SUN2, UBE2H, GAB1, CUEDC1, MOBP, HUNK,
CELF4, CNTNAP2, GALNT16, PTGES3, GPR137C, ATXN1, LRRC8B, CADM2, ACACA, STARD9, RAPGEF4, ACAP3, ALCAM, TBC1D4, CSRNP3, TMEM130, SFMBT2, GABBR2, MAP2K4, LGI1, FBXL20, SCAI, EML2, TMEM132B, PTOV1,
ETV6, CDH13, TGFBR3, CPEB3, PTCHD4, GRM7, QRICH2, TBL1XR1, ZDHHC11, ZMAT4, DPYD, FARP1, CTNNA2, GRM8, GRIN2B, MSRA, FGFR2, RANGAP1, TMEM132D, CADPS, LRFN2, OSBPL6, DHRSX, HS6ST3, PRKCA,
AKT2, TCF4, LHFPL3, DEAF1, REEP1, MAGI2, ATP8A1, KLHL24, UBE2E2, ADCY2, DENND1A, LMO3, GFAP, GIPC2, CCDC146, FMN1, TENM4, ACADL, PLCB1, KCND2, AFAP1, GRIN3A, NAV1, SLC30A10, SLITRK5,
CDH9, PTPRT, OPRD1, CACNA2D2, MCTP1, MT-ND3, VAT1L, RAI1, NFIA, MYO5B, KDM2B, DLG2, TRAP1, POR, ITPKB, NXPH2, ASTN1, FLOT2, STXBP6, SCN8A, GREM2, HSPA4, LRP8, NALCN, BCL11A,
KCNAB1, RAB27B, ZBTB4, PDZD4, SORBS1, HECW1, KIF3C, DTNA, DSE, PTPRM, PAK5, SPOCK3, NRXN3, FRMD4A, FOXP1, HSPA1B, ATP2B2, CMIP, KCNIP1, LRRTM3, FRMD5, MT-ND4L, OSBPL10, TF, ABHD3,
GRIK3, PTPN9, KCNJ3, EPB41L4B, CACNG4, SIRPA, RHOBTB3, PITPNC1, ST6GALNAC3, FAM78B, ST7, LINGO1, SULF1, INSR, KCTD16, KCNQ5, NUAK1, NXPH1, CIT, PKIA, GOLIM4, CNTNAP3, HOMER1, CREB5, HGF,
SNX6, MSI2, SMAD1, GRID1, ZDHHC11B, ANKRD6, ARHGAP29, DGKG, WIF1, NDST4, CPEB4, CNTNAP3C, SHTN1, RFX3, ADGRL2, ERC2, TECR, HSP90AA4P, ACOT7, PLXDC2, NCAM2, SAMD5, ABCC8, DMD, SHROOM3,
HIP1, KCNMB4, SGSM1, ARHGAP35, FSTL4, SNURF, DOCK11, ARHGAP18, ZNF516, MBOAT7, PHYHIPL, SEMA6D, AGAP1, RARB, PTPRD, UBE2Z, GRID2, ARHGAP42, KCNN2, NPAS3, SLC22A23, FLRT2, BCOR, ZDHHC14, IL1RAPL1,
ELAVL4, SMYD3, MAN1C1, KHDRBS3, MPPED1, TIMP2, MYO3B, GLIS3, PIP4K2A, GABRB2, DSCAML1, PACRG, HSPA4L, CASTOR3P, SGIP1, MATN2, ST8SIA1, DPYSL2, TNRC6B, SEZ6L, PTPRK, PLS3, ADGRB3, RGS6, NRG3,
XYLT1, RAB3C, RNF220, CNTN1, PDE1C, INF2, IGSF21, MED12L, GLRA2, HIVEP2, NKAIN2, ARAP2, SCAMP5, MAPK8IP2, FGF12, GAP43, EPB41, NRXN1, KSR1, HIBCH, RGS5, VAV3, PARP8, RORA, TRHDE,
PKNOX2, PPP1R16B, DCC, KCNJ6, ITGB8, TMTC1, SMARCA2, FRMD4B, ADAMTS17, NTM, SLC24A2, UNC13C, PSD3, PHLPP1, VTI1A, KCNB1, CDH10, LIMCH1, BAIAP3, FOXO3, TOGARAM2, ERBB4, PLCG2, RUNX2, PCDH9,
RNLS, SESN3, CACNA2D3, NLGN4X, LENG8, TRERF1, CAMK1D, MBNL1, PDE4D, PLXNC1, SLC44A1, KCNS3, TRPC4, ARHGAP26, PLCH1, NECTIN3, TSHZ1, GNAL, ABR, AHDC1, PLXNA4, NTRK2, UHRF2, NAV2, NLGN4Y,
NF1, SND1, MAP2, FMNL2, MT-ATP6, UNC5C, CNTNAP3B, ZNF804A, GABRA4, RBFOX1, WIPF3, CTDSPL, ELMO1, GALNT10, ERGIC1, SASH1, CELF5, PBX1, MYO1B, BBX, CLVS1, BCL2, SETBP1, BANP, PPP3CA,
NAV3, TAOK3, NELL2, SRGAP3, FAM222B, DNAJB2, MDGA2, PNPLA6, RAPGEF5, BRINP3, CHL1, PPP2R2B, TTC39B, CACNA1A, NDRG3, PID1, OSBPL3, MAGI1, HSP90AA1, UNC5D, PPP2R2C, DOCK4, SPARCL1, PDE4A, CDON,
CHRM3, NEGR1, SERPINI1, P3H2, HSPH1, CDH7, TNRC18, GPC5, COLGALT2, PHACTR3, GRIK5, PHF21A

Gene list: Genes Up-Regulated In Pvalb/Th-expressing Interneurons Of HD Patients Vs Control PMID32681824
Study: PMID:32681824
